Organism: Homo sapiens
Source: Harmonizome dataset LINCS L1000 CMAP CRISPR Knockout Consensus Signatures
Set type: gene perturbation
Association: gene-gene associations by differential expression of gene A following perturbation of gene B
Measurement: gene expression by L1000 assay

Increased expression (250):
RPS4Y1, CXCL14, CYP1B1, EIF1AY, AKR7A2, OLFM4, SRGN, STEAP1, CPB1, CHRDL1, TXNDC9, MSMB, CEP15, ADIRF, NEFH, KDM5D, AKR1C3, HAT1, NTS, IGFBP2, APOD, RFC3, XCL1, CD58, IGFBP6,
LGALS1, PTN, CDKN2C, NME4, NPY1R, PTPRN2, UBR7, ANPEP, MYBL1, TMEM158, GNG11, JCHAIN, ITGAE, CCNB2, CD320, TNS1, NR2F1, MNAT1, GCA, PCP4, CDC20, TUBA1A, HMGN4, HMG20B, ARID4A,
BIRC5, POLE2, NBL1, RTN2, TEX30, SLC25A15, GSTA4, CES1, LCP1, ARMCX6, FRZB, TYROBP, PBX1, AZF1, NEK2, DPM3, SDHAF3, MDFIC, CANT1, SPAG16, AKAP7, ACYP1, GMPR, C1orf174, CD52,
CLU, ELN, FBLN1, PRUNE2, MDK, SELENBP1, RPA3, LXN, SNAP25, ARMCX2, TRAPPC4, KCNK3, DLGAP5, LHFPL6, KLK2, NUDCD3, ACTL6A, LIPT1, FKBP9, RLIG1, IL1R1, THYN1, RNASE1, RBX1, ENPP4,
SUV39H1, SYBU, HADHA, VRK1, TCEAL1, TSPYL5, SUB1, SORD, PIN1, THAP12, TSPAN12, LSM2, SMS, DDX3Y, NSMCE4A, DHDDS, KRT15, ARHGAP19, ACP3, UCHL1, HOPX, COMMD8, APOC1, ID4, MCOLN1,
BNIP3, CETN2, S100A9, ALG5, FAM107A, NSDHL, PPBP, RPS6KC1, MED7, MMP7, GPC3, PSMB3, ELOVL6, PENK, G3BP1, SMYD3, COX16, GPM6B, SKIC8, SEMA4C, GINS2, UFM1, BCAT2, MRPL57, OLFM1,
IFT27, WDTC1, LDB2, CD36, LGR5, ECT2, SKP2, NOVA1, MFNG, CBX5, EXOSC8, PAK1IP1, CHN2, TSPAN13, CADPS2, MGAT2, ARMCX5, ICMT, CCL5, RARRES1, PAGE4, UBE2C, CDC7, MTERF3, TCIM,
FEN1, ITGB3BP, GGCT, ZNF274, BATF3, COPS4, KLK3, KIF18B, PRR5, TMEM106C, ADGRL2, MEIS2, CCL22, PRF1, PARM1, SERPINE2, LSM4, TMSB15A, CACNA2D2, YKT6, LYRM1, G0S2, SPC25, PITPNC1, PCSK1,
ELOVL5, ORC5, CDC42EP3, SERPINB6, PTGDS, CSTF2T, CAMKK2, PPA2, RTN1, MUC1, IGFBP5, TCTA, DNASE1L3, UTP14A, FGR, HBD, IGF1, NRCAM, SFN, TRMT5, PIR, RANBP1, AKR1C1, F8, SLC15A2,
LBR, HCLS1, NUCKS1, NIBAN1, IFITM1, MPP1, EIF4E2, MICU2, PIMREG, MYO1C, CCNF, CCL4, CSTPP1, ZCCHC24, ICAM2, NCKAP1, ZNF329, SHOX2, BLVRB, NIF3L1, RBBP8, CBR4, REX1BD, TMT1A, DHCR24

Decreased expression (250):
XIC, CA2, CD55, KLF6, VNN1, GOLGA8A, PEG3, EIF2S3, YBX3, MCL1, HSPA5, DNAJA1, ABLIM1, ACAA1, NEAT1, PRNP, SIK1, KLF4, CLEC2B, SLC39A14, TRAM1, CALML5, ITGA6, ADAM10, KLF9,
FNDC3B, CRK, PKD1P1, FRS2, CREG1, SNAI2, HSD17B2, MYRF, RNF128, F2RL1, EGR1, HACD3, NFATC3, VDAC1, TSC22D2, FLNB, TNFRSF10B, ADGRG6, SLC16A1, S100P, OSMR, LITAF, GNA13, SLC31A2, TCP1,
NPIPB3, MAP1LC3B, ZNF281, EIF6, DDX21, TRIB3, PMAIP1, IL18, ELL2, THBS2, ANXA10, ADM, COL11A1, MAP7, GRAMD2B, HMGCS2, INAVA, MCM2, RGCC, NR4A2, CUX1, CADM1, SERPINB5, ADAMTS5, DDX3X,
DRAM1, SLC38A1, SCARB2, DOCK9, NNT, KDM6A, RAI14, SOX4, MVP, PAWR, IL6R, MTUS1, PPP2CB, COPA, HSPA9, NPIPA1, ZMYND8, GBP2, SOD2, ATP9A, IFRD2, CDKN1A, SLC38A2, RAB4A, SHC1,
ZBTB35, PLOD2, TNIP1, F5, ATF3, RBMS1, RDX, PLK2, GADD45A, KLK10, S100A10, ABCA12, MYO1B, SERPINB2, HMOX1, ASAP1, SERINC1, WNK1, NUSAP1, PPFIBP2, SRSF1, CD14, CTNNA1, ETS2, MPO,
GDE1, STOM, HBEGF, ZKSCAN1, RNASET2, GCH1, RANBP9, AHNAK, AMIGO2, EREG, FOXD1, YTHDF1, RBM39, CTSA, CALD1, EZR, NMD3, LPP, DUSP1, CLIP1, CHORDC1, RSRC2, CITED2, LGALS4, ARL14,
SOBP, TGFA, PPP1R15A, HOXC6, GNAS, BIK, HSP90B1, ZNF91, TCF4, EXOC5, ZMAT3, NFYA, INHBA, LARP1, SLC35F2, COPS2, HIPK3, PICALM, PLEKHA1, MLXIP, DSE, TYMS, COL9A3, SLC2A1, B4GALT1,
AKAP9, NFE2L2, PSCA, TFAP2C, VAMP8, ANO1, HSPH1, UBE2H, AREG, GOLGA4, DUSP10, LRRFIP1, MRPL18, SCAMP1, RUNX1, PTBP3, ELANE, NVL, ORM1, GUCY2C, IL1A, MAPKAPK2, HMBOX1, IRS2, GASK1B,
NCOA3, RRAD, SDC2, CLDND1, RAB11FIP1, BAX, PDCD6IP, CD200, TNS3, NSA2, PALLD, RRP12, DTX4, OXA1L, RCN2, PFKP, HSPA4L, DMTF1, WDR26, FILIP1L, SMC1A, IL6ST, USP9X, TAGLN2, ARL6IP5,
KAT6A, HECA, CDH13, MYH9, YIPF5, IPO7, DCTN4, MLLT10, ZC3H12A, CHI3L2, ATP6V1A, SF3B1, DDX42, TRAF3IP2, ARG1, MMP13, MAP3K1, CYFIP1, SARAF, SERPINB8, APBB2, CANX, IKBKE, GSN, CLPX

Gene set: SLC7A2
solute carrier family 7 (cationic amino acid transporter, y+ system), member 2. The protein encoded by this gene is a cationic amino acid transporter and a member of the APC (amino acid-polyamine-organocation) family of transporters. The encoded membrane protein is responsible for the cellular uptake of arginine, lysine and ornithine. Three transcript variants encoding different isoforms have been found for this gene. [provided by RefSeq, Oct 2011] (NCBI Entrez Gene Database, 6542)
Link: https://ncbi.nlm.nih.gov/gene/6542
